Organism: Homo sapiens
Source: Harmonizome dataset LINCS L1000 CMAP Signatures of Differentially Expressed Genes for Small Molecules
Set type: small molecule perturbation
Association: gene-small molecule associations by differential expression of gene following small molecule perturbation
Measurement: gene expression by L1000 assay

Increased expression (54):
GREM1, CHN1, GRB7, RFX5, APOD, CCN3, DST, PLCB1, RHOBTB3, LDLR, EGR1, MEIS2, RNASE1, SGK1, KDM3A, SAT1, SHTN1, SLC12A2, SCYL3, TNFSF10, DAB2, UCP2, LMO2, SPARC, MANSC1,
PROM1, LAMP2, SRGN, PNRC1, TUBA1A, RNASE6, ZNF451, LYN, CD44, C1RL, TSC22D1, SEPTIN6, PDGFD, 1060P11.3, HERPUD1, NR2F2, RND3, IGFBP2, GUSBP3, TMC5, BTG2, MAFB, BTG1, CEACAM6, SH3BGRL,
RIN2, MARCKS, HNMT, STK38L

Decreased expression (31):
KDM5D AK1 CD24 EIF1 CDH1 GPX3 SNX7 CALCA SPRR3 DDX3Y KRT13 CILP EIF5A GNAI1 RPS4Y1 G0S2 HPGD LRRN3 CYBA BACH2 MXRA5 CA12 KRT6A ITM2A MUC5AC
AKAP12 MFAP4 NID2 FABP5 TMEM100 SPINT2

Set: BRD-K04833372_GSK-1904529A_MCF7_24_h_3.33_um
